Organism: Homo sapiens
Source: Enrichr library LINCS L1000 Chem Pert Consensus Sigs
Set type: genes differentially expressed after treatment with a drug or compound
Resource: https://maayanlab.cloud/sigcom-lincs/#/Download

Up-regulated or higher (246):
ABLIM1, ADAM28, ADAT1, AGR2, ALAS2, ALDH1A3, ALDH7A1, ANK2, ANXA2, ANXA5, AP1S2, APOA1, APOC3, APOD, ARF6, ARID4B, ARID5B, ARL4A, ASNS, ASPA, ATP11B, ATP2B1, AXIN1, BCAS1, BCL3,
BEX1, BLNK, BPIFA1, CA12, CAMK2N1, CARMIL1, CAST, CCL5, CCNB1, CD300A, CD36, CD44, CD74, CDKN2A, CEACAM5, CELSR1, CENPU, CERK, CFB, CHGA, CHRM3, CLDN8, CLEC2B, COLEC11, CPB1,
CPD, CRKL, CRYBG1, CTSC, CTSH, CTTN, DACH1, DBI, DCBLD2, DDX21, DKK1, DPP8, DRC9, ECT2, EEIG1, EIF5, ENO2, ENPP2, ERBB4, ERBIN, F13A1, F3, FA2H, FABP4, FBP1,
FBXW2, FEZ1, FEZ2, FGG, FLT3, FXYD3, GALNT6, GASK1B, GATA6, GATM, GPM6A, GPR18, GPR37, GRAMD4, GSTA1, GSTZ1, GZMB, GZMH, HACD1, HBB, HBD, HDAC9, HK2, HLA-DRA, HMGB2,
IFI27, IL13RA2, IRF8, IRF9, ITGAE, ITGAL, ITPR1, JCHAIN, KCNN4, KDM3A, KRT5, KRT6A, LAMB1, LAMP5, LGALS3, LPXN, LYZ, MAN2A1, MAPKAPK2, MBP, MEIS1, MITF, MS4A1, MUC5AC, MX2,
MYRF, NAP1L1, NDE1, NELL2, NREP, NTS, NUDT4, NUSAP1, P2RY14, P4HTM, PALMD, PAQR6, PBX1, PCSK6, PDCD4, PDZK1IP1, PEG10, PEG3, PF4, PHLDA1, PI3, PI4KA, PIP5K1B, PKP2, PLEK,
PLIN2, PLP1, PLTP, PNMA1, PON2, PRC1, PRKCB, PROM1, PRSS21, PTP4A1, PTPRZ1, RAB11A, RAB32, RALGDS, REEP1, RGS13, RNASE1, RNASE6, RNASET2, RNF187, RPS6KA5, RRM2, S100A14, S100A7, S100A8,
S100A9, S100B, S100P, SAMHD1, SCD, SCG2, SCGB2A2, SCYL3, SELENOP, SERPINA3, SERPINB5, SERPINI1, SET, SFRP1, SGCE, SH3YL1, SHTN1, SKAP1, SLC20A1, SLC25A46, SLC2A1, SLC2A3, SLC4A1, SLC6A14, SLC6A8,
SLC7A6, SNAP25, SNCA, SOSTDC1, SOX9, SPINK5, SPRR1B, SPRR3, SSBP2, SST, ST6GALNAC2, STC1, STMN2, STXBP1, SUB1, SUCLG2, SUPV3L1, SYCP2, SYT1, TAOK3, TF, TFCP2, TFEB, TFRC, TMC5,
TMEM63A, TNFSF10, TPM4, TRIM14, TRIM44, TSC22D2, TSPAN1, TSPAN5, TSPAN8, TTR, TUBB2A, TYMP, TYRP1, UBE2G2, UBE2J1, VSNL1, VTN, WFDC1, ZBTB35, ZWINT, ZYX

Down-regulated or lower (242):
ACTB, ADD3, ADGRF5, ADGRG2, AEBP1, AGAP1, AGRN, AKAP12, ALOX5, ANGPT2, ANPEP, APH1A, ARG2, ARHGEF7, ARMCX3, ARMCX6, ASPN, AXL, BAD, BAX, BDH2, BEX4, BGN, BID, BIRC2,
BST1, CASP2, CAV1, CAV2, CCN1, CCN2, CD40, CDA, CDC20, CDH6, CHST15, CLC, CLEC5A, CLIC5, CLU, COCH, COL10A1, COL11A1, COL14A1, COL16A1, COL18A1, COL1A1, COL4A3, COL6A2, COMP,
COXFA4L2, CP, CREG1, CRLF1, CRTAC1, CSF2RB, CSNK2B, CTSZ, CXCL14, CXCL5, CXCR4, CYB5R2, CYBA, CYP3A5, CYTL1, DAPK1, DCPH1, DEPP1, DERL2, DIO2, DLC1, DOCK4, DPY19L1, DPYSL2, DUSP2,
EEF1A2, EFNB2, EIF1AY, EIF5A, ELN, ENPEP, ENPP4, EPS8, EPYC, ESM1, EXT1, FAM171A1, FASTKD5, FBXO11, FKBP14, FZD10, G6PD, GABRE, GADD45A, GLA, GPX3, GRK5, GSTT1, HNRNPA0, HOXD1,
HSPB1, HSPG2, ICAM2, ID1, ID3, ID4, IFITM2, IFT57, IGFBP2, IGFBP3, IGFBP6, IGLL1, IL1R1, INHBA, IRAK3, IRS1, ITGBL1, ITM2A, ITSN2, JAK1, JUP, KCNJ15, KCNN2, KCTD9, KDELR3,
KDM5D, KIF20A, KLK3, KRT15, LCN2, LEPR, LPAR6, LRPAP1, LTBP2, LYPLA1, MAFB, MAPKAPK3, MEST, MET, MICB, MLLT11, MMP11, MMP13, MMP9, MPPED2, MRPL15, MRPS2, MSN, MSRA, MT1E,
MT1M, MXRA8, MYH10, NEDD9, NID2, NOTCH1, NOTCH2, NR3C1, NRP1, NUAK1, NUTF2, NXN, OLFML2B, P3H1, PCK1, PDE10A, PDE4DIP, PDGFRL, PDLIM1, PDZD8, PELI1, PER1, PIEZO1, PIGB, PITRM1,
PLAAT3, PLAT, PLAU, PLEKHM1, PLVAP, PLXNA2, PLXND1, PPP3CA, PRDX1, PRELP, PRG2, PRTN3, PSMD4, PTPRF, PXDN, RAB13, RAD51C, RAP1GAP, RASIP1, RCBTB2, RFTN1, RGCC, RGS16, RNF167, RPA3,
RPS4Y1, S100A12, SCGB1A1, SCUBE2, SDC2, SERPINB9, SFRP4, SLC25A14, SLC34A2, SLC39A14, SLC39A8, SLCO3A1, SOD2, SORBS2, SORBS3, SPP1, SSR4, SUSD5, TAX1BP3, TBL1X, TCF7L2, TENM1, THAP11, THBD, THBS2,
TIMP4, TMEM47, TNFAIP6, TNFRSF10B, TOR1B, TPRKB, TRMT112, TSPYL5, TUBB6, TXNDC9, UGDH, WBP1L, WFDC2, XPNPEP1, XPO7, YIF1A, ZNF423

Set: WZ-811
